CRCGN015_MCF10A.WT.HP_24H:L07
Homo sapiens, Harmonizome dataset Carcinogenome Chemical Perturbation Carcinogenicity Signatures

iq 95.81 um perturbation at 24 h in MCF10A.WT.HP (Carcinogenome)

Set type: small molecule perturbation
Association: gene-small molecule perturbation associations by differential expression of gene following small molecule perturbation
Measurement: gene expression by L1000 assay

Increased expression (13):
- HBA1 (hemoglobin subunit alpha 1)
- CCP110 (centriolar coiled-coil protein 110)
- ADO (2-aminoethanethiol dioxygenase)
- AGR2 (anterior gradient 2, protein disulphide isomerase family member)
- CHN1 (chimerin 1)
- PRKCH (protein kinase C eta)
- NOTCH1 (notch receptor 1)
- RAB11FIP2 (RAB11 family interacting protein 2)
- TRAF3 (TNF receptor associated factor 3)
- NR1H2 (nuclear receptor subfamily 1 group H member 2)
- NKRF (NFKB repressing factor)
- ADAR (adenosine deaminase RNA specific)
- PIAS3 (protein inhibitor of activated STAT 3)

Decreased expression (25):
- ACOT9 (acyl-CoA thioesterase 9)
- UFM1 (ubiquitin fold modifier 1)
- DNAJA3 (DnaJ heat shock protein family (Hsp40) member A3)
- PEAK1 (pseudopodium enriched atypical kinase 1)
- FAIM (Fas apoptotic inhibitory molecule)
- RIC8A (RIC8 guanine nucleotide exchange factor A)
- TRAPPC3 (trafficking protein particle complex subunit 3)
- ANXA2 (annexin A2)
- LOC127933115 (uncharacterized LOC127933115)
- MAP3K19 (mitogen-activated protein kinase kinase kinase 19)
- CAPN2 (calpain 2)
- TSPAN4 (tetraspanin 4)
- ATP11B (ATPase phospholipid transporting 11B (putative))
- GDF5 (growth differentiation factor 5)
- PAM16 (presequence translocase associated motor 16)
- PLCD1 (phospholipase C delta 1)
- GDF15 (growth differentiation factor 15)
- RAB3IL1 (RAB3A interacting protein like 1)
- PKD2L1 (polycystin 2 like 1, transient receptor potential cation channel)
- ADI1 (acireductone dioxygenase 1)
- CRTAP (cartilage associated protein)
- NNAT (neuronatin)
- COG2 (component of oligomeric golgi complex 2)
- CTNNA3 (catenin alpha 3)
- CBX2 (chromobox 2)
